Effects Vivo Expansion Embryonic GSE76837 1
Mus musculus, Enrichr library RNAseq Automatic GEO Signatures Mouse

Study: GSE76837
Set type: genes differentially expressed between conditions of a GEO RNA-seq study

Up-regulated or higher (250):
1700020L24Rik, Abca4, Acaa1b, Acbd6, Acot11, Acsl3, Actl7b, Akr7a5, Alppl2, Amph, Ap3b2, Ap3m2, Apbb1, Apof, Aqp3, Arl2bp, Arl6ip1, Atp6v0c-ps2, B020017C02Rik, BC051019, Bcar3, Bglap3, Bin2, Bmp7, Boc,
Brdt, C130074G19Rik, Casr, Cbx2, Ccdc88b, Ccl7, Cdh2, Cdh22, Cdkn2c, Cdx1, Cenpb, Cidea, Cldn19, Col6a2, Crabp1, Crabp2, Crb2, Creg1, Csk, Csrnp2, Cyb5b, Cyp1b1, Cyren, Dach1, Dact1,
Dact3, Dcakd, Dchs1, Ddc, Depdc5, Dgki, Dgkz, Dhrs3, Dmrtc1c1, Dna2, Dnaaf2, Duxbl1, Dynll2, Ebpl, Eci2, Efnb1, Egr1, Elovl2, Emilin1, Etv6, Fam181b, Fam43b, Fam53b, Fbn2, Fbp2,
Fgfr1, Fignl2, Foxc1, Fzd10, Galnt16, Galnt7, Gas1, Gja5, Gjb3, Gm10145, Gm12816, Gm2451, Gm28539, Gm29793, Gm4782, Gm5069, Gm5157, Gm5575, Gm7204, Gm8213, Gm9, Gpc1, Gpr153, Gpsm1, Gpx7,
Greb1, Greb1l, Grik4, Grip1, Guca1a, H2ac12, H3c10, Hal, Hdac7, Heg1, Hoxa2, Hoxb2, Hoxc5, Hpse, Hunk, Hydin, Id1, Id2, Ier2, Ier5l, Igdcc3, Igfbp5, Il17rc, Il4ra, Irx3,
Irx5, Jpt1, Klhl5, Lefty1, Lpl, Macroh2a2, Mad1l1, Mafb, Maged1, Map2k6, Mapk14, Megf10, Megf6, Meis1, Meox1, Mest, Mllt3, Mmd, Mmp17, Mogat2, Mrc2, Ms4a4d, Msl3l2, Mtss2, Mxra7,
Mybpc3, Nanog, Nfix, Ngef, Nhsl1, Nin, Nkain1, Nnat, Notch3, Nr2f1, Nr2f2, Nuggc, Nutf2, Olfm1, Olfml3, Pasd1, Pax7, Pbx1, Pbx2, Pbx3, Pde5a, Pdzrn3, Peg12, Pik3r3, Pkdcc,
Plac9, Plekhm2, Plekho1, Plk1, Plxna2, Pou6f1, Pramex1, Prkaca, Prrx2, Prtg, Ptn, Ptpru, Pygb, Pygo1, Qrich2, Rec8, Rgma, Rhob, Rnf187, Rpl15-ps6, Samd14, Saxo1, Scara3, Scube1, Sema3a,
Sema4c, Sema6c, Septin5, Septin8, Sfrp5, Sirpa, Slc22a23, Slc25a10, Slc27a3, Sat2, Slc43a3, Slc8a1, Smad3, Smo, Sox1, Sox10, St6gal1, Stau1, Stra8, Tbc1d9b, Tbx2, Tbx3, Tcea1-ps1, Tfap2c, Thrb,
Tmem119, Tmem132c, Tmem169, Tmem200b, Tmem53, Tnfrsf19, Tnnt3, Tox, Trim35, Tshz1, Tuba8, Unc119b, Uros, Vamp5, Yaf2, Zbtb16, Zeb1, Zeb2, Zfp362, Zfp36l1, Zfp385a, Zfp503, Zfp703, Zic1, Zmiz1

Down-regulated or lower (250):
Pgap1 Rpl30-ps10 Zbtb6 Gm10356 Arap2 Insrr Usp34 Hdac4 Prl7d1 Spink10 Exoc3l Slco4a1 Rai14 Slc6a15 Zbtb37 Sbspon Ccnl2 Grk6 Jup Clu Cep126 Btbd3 Ago3 Pan3 Rps18-ps5
Dach2 Qser1 Prl8a1 Tmem145 RP23-317B21.2 Slc1a4 Gm12034 Kbtbd11 Khdc4 RP23-413F14.3 Slc39a14 Mga Pfkfb2 Adam23 H2bc23 Dtx3 Grem2 Col6a5 Impdh2-ps Grpel2 Iars1 Nr1d1 Gm4841 Socs4 Msantd2
AW549877 Actb Cpsf4l Mtx3 Btbd19 Cdh1 Creb5 Rps13-ps4 Xkr6 Stx3 Mapk1ip1 Mei4 Atcay Gm5493 Trim2 Grk4 Eda2r Ahnak2 Pabpc1l2b Hmces Frrs1 Macf1 Gm11263 Hook1 Ctbp2
Celf4 Lars2 Rims2 Capn6 Enox1 Psg29 Cbx6 Prl2a1 Gkn2 Kctd12b Polk Chka Gli1 Gm6325 Lmbrd2 Aplp1 Ptgs2 Ercc6 Zfp12 Aim2 Hipk1 Pou2f1 Spn Slc6a18 Slx1b
Krt14 Ywhaq-ps3 Prl4a1 Ctsj Utf1 Kcnq3 Usp31 Eri2 Gm8113 Gm37515 Sema6a Sp1 Rictor Slco2a1 Bnc2 Fnd3c2 D930048N14Rik Cacna1b Dusp4 Rfx6 Prrg4 Sat1 Enah Ntn4 Rbm4b
Slc7a3 Slc38a1 Epha1 Prl2c5 Grhl2 Nufip2 Dffb Prl7b1 Zfp7 Klf9 Stmn3 Rnf169 Stambp-ps1 Gm13239 Ptprb Tet1 Rab25 Gm43960 Tmem163 Acot9 Jrkl Mdm4 Clk1 Cyb5r2 Tnnc2
Ccn2 Tbc1d24 GM21833 Rmnd5b Ptch2 Trim39 Nr4a3 Slc6a12 Myl3 Glipr1 Pdpn Snapc4 P2ry14 Prl2c3 Kirrel2 Rev1 Shank3 Diaph2 Supt20 Tstd1 Zfp874a Zfp652 Procr Asxl2 Aass
Btc Kcnq5 B230307C23Rik Slc38a2 Zfp1004 Syt12 Ankrd16 Gm44578 Degs2 Gm45105 Syt4 Setx Cxadr Parvb Kdm4c 4930447C04Rik Enpp3 Slc66a2 Zfp445 Mal2 Sult1e1 Txlng Mtdh Ankrd1 Pou2f2
Klk7 Yipf5 Taf13 Dusp3 Ctsq Esrp1 Slc7a7 Zfp873 Nsun7 Ino80d Crmp1 Trib3 Dstn Grin2b L1cam Ric3 Gm7331 Syt14 Zfp853 C77370 Caps2 Kcnh8 Gm10340 F3 Zfp740
Pcdhgb8 4930512M02Rik Adamtsl5 Nras Alkbh1 Tpk1 Gm16503 Slc7a11 Cbarp GM10040 Pigm Scin 1700010N08Rik Gm10132 Gm21769 Gm15574 Arln Zfp985 Crebzf Ankrd23 Sdf2 Scarb2 Gm37102 Prl3d1 Prkx
